# DENND11

Organism: Homo sapiens
Source: CM4AI KOLF21J CRISPRi Gene Perturbation Atlas, Harmonizome

Up-regulated genes (218):
DDX47, CEACAM16, FAM209B, IGSF8, AGR2, ETV7, PPP1R14C, CLEC18A, IL12RB1, CABP4, MYBPHL, GPT, ADAM2, SPATA1, TAFA4, PDCD4, RHOF, TFF2, SPMAP2, ZACN, HEPN1, ELOA2, LTBP2, ANKRD34A, AVP,
TMF1, MYH3, MS4A14, TEKT5, IL4I1, PRB1, CYYR1, CCDC38, PAPOLB, SULT1A4, SCML4, FAM133B, TC2N, GGA3, DHH, CMTM5, SPATA31A1, RDH16, JKAMP, GOLGA8J, SUMF2, MAPK11, RNPEP, NCAM2, DUOX2,
GYS2, BHMT2, FAM220A, TCP11X2, OR2B6, NAA35, TRIM72, IL19, CBY2, CMAS, RASAL1, IKZF2, GRAPL, ARSI, TNNI1, HAPLN2, OR2A42, IL23R, ABCA8, PCDHGB4, SIGLEC1, OR9Q1, ITGB3, PTH1R, IL9R,
TMEM258, RHEB, SPINK13, IGFL3, NAPA, METTL13, TSSK4, OR51M1, CLEC7A, OR52E4, APEX2, MYF6, GJC2, TMEM225B, LST1, TMPRSS6, GTSF1, PAX6, ATP13A4, PLET1, MYO16, CDH15, QRSL1, PDZD9, KLF7,
GALNT5, HTR6, TMED6, EPX, RRH, CARD18, AGBL4, UQCRC1, PDILT, GDF7, NOTCH2NLB, POLDIP3, NPFF, ASTL, KRT17, ARG1, CCDC181, GPR78, SOX14, UGT1A8, GFY, TPBGL, SCNN1G, HHIPL2, IRF3,
CDC14C, ANXA1, TMEM273, SPHK1, MORN5, CD53, REP15, PTTG2, TREML2, CTNND2, CRTC2, ITIH5, FAIM2, PRSS54, TEKT2, H3-5, ANXA8, CNR2, THBD, COXFA4, FRMD7, HSD17B6, BTNL3, PRPF38A, TTC22,
RORB, ERO1A, ZNF593OS, PIM1, CCDC197, LRRC14B, EPO, KANK3, MAB21L3, FAM186A, CRYL1, TFDP2, CCDC87, TMPO, SLC6A2, TCF25, PEAK3, SLC35G6, OTOP2, COA6, TCN1, SLC25A41, ZNF560, HADHB, ALOXE3,
ABHD4, PRSS33, MYL7, LRRD1, OXSM, HPR, GCSAM, PRRT1, DSG3, PRSS57, FMO1, FLRT3, SLC39A4, APOF, RNF5, MAP7D3, NCF1, DEFB1, ZNF267, H4C12, CDHR5, KLK2, RB1CC1, TAF9B, MROH2A,
TEX13A, GCNT7, OLIG2, DCC, TAF7L, SVOPL, CSMD3, FOXI2, CALCB, NUGGC, KARS1, HCRT, SUN3, GPR149, FIMP1, GALK2, FAM180A, RAD21L1
